# HYPOCHLOROUS ACID 24341 human GSE11630 sample 3197

Organism: Homo sapiens
Source: Enrichr library Drug Perturbations from GEO
Set type: genes differentially expressed after treatment with a drug or compound
Resource: http://www.ncbi.nlm.nih.gov/geo/

Up-regulated or higher (385):
SIK1, CAB39, CYP26A1, UFC1, PPP1R15A, PRNP, EREG, CD81, DYNLT3, CISD1, SPRR1B, ALDH1A3, TSC22D1, TXNL1, TM9SF3, SERTAD2, HMGB2, UGT1A10, CEBPB, DUSP11, CAPZA1, CYP1A1, NUCLEOLIN, CEACAM6, KRT5,
TMSB4X, CETN2, CST3, SNX3, SNRPG, CFAP20, SUB1, RAB9A, ZNF207, TMEM131, CXCL8, COX6C, MRPS22, ITM2B, ODC1, COMMD8, ANXA2P2, HSD17B2, SDC1, PSMA4, HSPA5, RAB38, GAR1, ABCD3, MYLIP,
NACA, GNG12, DBI, IL1RN, ATP6AP2, DHX15, RPS26, DPM1, C11orf58, FXYD3, ZBED1, RPS4X, DDR1, IGFBP7, BZW2, XPO1, SERPINB4, TMEM135, CTNNB1, DNAJA2, ANXA11, CSK, COPS5, UBL5, GTF2IP1,
KLF4, DHCR24, RARS1, LPAR6, PLS1, GOLPH3, PGAM1, SRP9, U2AF1, CIB1, SLC7A5, RPS14P3, TMA7, SLC25A24, HNRNPA2B1, CDKN1A, ADAM9, RAP1B, SP3, NDUFC1, GJA1, RPS8, TUBB3, PPP1CC, ATP5ME,
MANSC1, YME1L1, PSMD11, HIGD2A, MSMO1, C1QBP, GCNT3, TUBA1A, MORF4, KRT10, IRS1, KLF5, AAMP, GADD45A, ATP5PB, EIF3CL, RIN2, IER3, UBE2E1, S100A14, EIF5A, SLC6A14, SYF2, ZWINT, ACSL1,
SARAF, FTL, CBX3, FABP5, DSTN, NDUFA13, NDUFAB1, SPINT2, SLC35A3, LSR, RPL6, CHIC2, NFE2L2, BTF3, UGT1A4, CLINT1, ZNF146, CTSD, HSP90AA1, RPL9, HNRNPC, SPRR3, CYCS, DAD1, GCLC,
ARPC5, UPK1B, KPNA2, APP, NME5, AQP3, HS3ST1, RPL22, NDUFA5, SUMO2, CMPK1, PNRC1, FTH1P5, MAP3K8, CTCFL, MORF4L2, B2M, PSAP, INTS8, S100A11, AOPEP, ERH, CFB, CDC50A, SERPINB1,
RPL36AL, PDCD10, PABPC3, TXN, KRT13, GPR87, NDFIP1, SLC34A2, LIF, CD63, MORF4L1, TARS1, SEC61G, MMADHC, KTN1, GSTP1, DDIT4, RAB25, NQO1, ZNF217, ARPC3, CREG1, TPPP3, ACKR3, TMBIM1,
RPL7, MAT2B, RHOA, DNAJC15, VAPA, NUCB2, COX7A2, TMEM14B, CAPZA2, GLUL, CCL20, IL1A, TIPARP, PRSS23, MYL6, KLF10, MRFAP1L1, H2BC6, WDR82, LGALS7B, NDUFB6, PTGES3, GDF15, THBD, ANXA1,
PXDC1, DDX5, MSMB, TMED7, MYL12A, BZW1, LTF, YWHAQ, IGFBP2, TXNRD1, UBE2V2, SLC25A6, KRT6A, CYP4B1, COPB1, CES1, DDB1, PDIA3, RTN4, KRT6B, CNIH1, H1-0, TSPYL1, TMEM9B, NDUFS4,
H2AZ1, HMGN3, CXCL6, UGCG, ELF3, HMGN2, SGMS1, CYP1B1, PSMC6, KRT6C, TGIF1, TAF11, ALDH3A1, COX5A, BAG3, CAV2, CCNG2, TM9SF2, ATP6AP1, MAFF, GET1, HNRNPH1, DNTTIP2, S100A9, RPS27A,
HSPD1, SLC20A1, TCN1, NGRN, TOX3, ERBIN, PSMD10, LAPTM4A, NT5C2, TOMM7, NFIL3, NPTN, ABI1, MTMR6, DENR, TUBB4B, SELENOP, TMEM123, KRT4, RPS4Y1, RPL35, CXCL1, SYBU, RPN1, EIF4A2,
EEF2, RPLP1, IDH1, ATP5F1E, IL1B, UBE2E3, CCNC, EEF1B2, PSMB1, KRT17, HSPE1, MIR21, SERPINB2, ATP6V0B, PLAC8, NDUFA8, KCMF1, RPS9, GNG10, SMNDC1, NAMPT, NAE1, H3P6, DSP, PGD,
SEPHS2, SLC30A9, NDRG1, SPRR1A, PTGS2, CNBP, PLAU, SFPQ, ENOPH1, RLIM, SAT1, TRMT5, LOC728825, ISOC1, GPX1, RPS25, TUFT1, RPL5, ATP1B1, UQCR10, RCN2, HNRNPH2, CDKN1B, KRT14, SETD3,
ZFAND5, RAB11FIP1, THOC7, KRT7, DYNC1I2, HSPA8, PPP2CB, BCL10, STK24, MPDU1, OCA2, SERINC1, RANBP9, MARCKSL1, S100A8, RPL27, NHERF1, PDLIM1, MTCH1, RSL24D1, GRAMD2B, POMP, AREG, SELENOF, DLD,
F3, CTNNAL1, EIF4G2, RBX1, CCDC90B, OLA1, UBA2, CNDP2, LYPD3, MATR3

Down-regulated or lower (215):
ACTB, ACTG1, ADM, AGR2, AKR1C1, AKR1C2, AKR1C3, ANGPTL4, ANXA2, ANXA8, ARL6IP5, ARPC1A, ATP5MJ, ATP6V0E1, AUTS2, AVPI1, BCL6, BEX3, BLOC1S5, BPIFA1, BTG1, C3, CALM2, CANX, CCNG1,
CCNI, CD74, CDH3, CERS2, CFHR1, CLDN1, CMTM6, COPZ1, COX6A1, COX6B1, CP, CRELD2, CSNK2B, CSTB, CTSH, CXADR, CYFIP1, CYP2B6, DEFB4A, DKK1, DUSP10, DYNLL1, ECHS1, EDN2, EFNA1,
EIF3H, EIF4A1, ENC1, EPAS1, EPHX1, ERMP1, FAM13A, FDFT1, GAPDH, GDI2, GLRX, GNAS, GNG5, GPX2, GPX4, H3-3B, HDGF, HEY1, HILPDA, HINT1, HLA-DRB1, HLA-DRB5, HLA-J, HMGB1, HNRNPA1,
HNRNPA1P10, HSPB1, HUWE1, ID1, ID3, IDO1, IFITM3, IGFBP3, ITFG1, KRT15, KRT18, KRT19, KYNU, LCN2, LDHA, LDHB, LGALS1, LITAF, LOC100505584, LRP10, LSM7, MAFB, MAGED1, MET, MITF,
MKNK2, MT1E, MT1X, MT2A, MXI1, NAA50, NDUFB1, NDUFB11, NEK7, NFKBIA, NME1-NME2, NXN, OASL, OLFM4, PABPC1, PCNP, PFKFB3, PFN1, PHB2, PKM, PLAAT4, PLK2, PLP2, PLS3, PON2,
PPIA, PPP1R3C, PPP2CA, PRDX1, PSMB2, PSME1, PSME2, PTTG1IP, RAC1, RACK1, RAP1A, RARRES1, RCAN1, RPL10, RPL12, RPL13A, RPL17, RPL18AP3, RPL19, RPL21, RPL23A, RPL27A, RPL3, RPL30, RPL32,
RPL34, RPL37A, RPL38, RPL4, RPL7A, RPL8, RPLP0, RPLP0P6, RPN2, RPS11, RPS13, RPS14, RPS15, RPS15A, RPS17, RPS18, RPS2, RPS23, RPS27, RPS28, RPS29, RPS3A, RPSA, S100A10, S100A2,
S100A6, S100P, SAA2, SCGB1A1, SCNN1A, SEM1, SERINC5, SERPINA3, SERPINB5, SERPINF1, SFN, SGK1, SHLD2, SLC25A3, SLC2A1, SLC38A2, SLPI, SOD2, SPCS2P4, SPP1, SRP54, STAU1, TBCA, TENT5A, TKT,
TLR3, TMSB10, TSPAN1, TSPAN13, TXNIP, UBB, UBC, UCP2, UQCR11, UQCRH, VIM, VPS35, VTI1B, WFDC2, YBX1

Study: GSE11630
